Organism: Homo sapiens
Source: Enrichr library Table Mining of CRISPR Studies
Set type: hits from tables of published CRISPR screens

Genes (30):
- APC (APC regulator of Wnt signaling pathway)
- ARID1B (AT-rich interaction domain 1B)
- ATP5F1A (ATP synthase F1 subunit alpha)
- BRAF (B-Raf proto-oncogene, serine/threonine kinase)
- CDK2 (cyclin dependent kinase 2)
- CRNN (cornulin)
- CTNNB1 (catenin beta 1)
- DHX30 (DExH-box helicase 30)
- E2F1 (E2F transcription factor 1)
- FOXA1 (forkhead box A1)
- HNRNPA1 (heterogeneous nuclear ribonucleoprotein A1)
- LRPPRC (leucine rich pentatricopeptide repeat containing)
- NRAS (NRAS proto-oncogene, GTPase)
- PIK3CA (phosphatidylinositol-4,5-bisphosphate 3-kinase catalytic subunit alpha)
- PSMD3 (proteasome 26S subunit, non-ATPase 3)
- RBBP4 (RB binding protein 4, chromatin remodeling factor)
- RBM47 (RNA binding motif protein 47)
- RBMXL1 (RBMX like 1)
- RPS17 (ribosomal protein S17)
- RREB1 (ras responsive element binding protein 1)
- SF3A3 (splicing factor 3a subunit 3)
- SLC25A40 (solute carrier family 25 member 40)
- SPEN (spen family transcriptional repressor)
- TOP2A (DNA topoisomerase II alpha)
- TOPBP1 (DNA topoisomerase II binding protein 1)
- TUBG1 (tubulin gamma 1)
- WDR18 (WD repeat domain 18)
- ZMIZ1 (zinc finger MIZ-type containing 1)
- ZNF234 (zinc finger protein 234)
- ZNF236 (zinc finger protein 236)

Set: Biomarkers genetic suggesting relationship predictive, PMC4907009 (Table2)
Study: PMC4907009
